IFT25
Homo sapiens, Harmonizome dataset CM4AI KOLF21J CRISPRi Gene Perturbation Atlas

intraflagellar transport 25 (NCBI Entrez Gene Database, 51668)

Set type: gene perturbation
Association: gene-gene perturbation associations by differential expression of gene A following perturbation of gene B
Measurement: gene expression by RNA-seq

Increased expression (254):
HNF4A, SOX10, CLEC19A, FETUB, FABP4, GPR26, ADAD2, PTGFR, SFTPB, ZNF556, SLC28A3, SMIM5, HES5, ADGRG4, NTRK1, STKLD1, SLC5A1, FAM167A, CDH5, PRICKLE4, PRELP, GLUD2, PCDHB7, FOXA1, RAB17,
KCNE2, PSCA, TTLL8, GAD1, PMCH, CCDC83, RNASE6, RNASE1, ACADL, CLEC2A, ASCL3, LPA, ZNF648, C2CD2L, STEAP4, THEMIS, PLP2, C8orf74, TMEM121, CRYGA, MMP20, CORO6, LGALS2, TSHZ1, C21orf140,
RIMBP2, MPP4, GGN, SPATA31H1, ST6GALNAC2, RAX2, C2orf72, MYH7, HOXC13, RHCG, PKD2L1, CSGALNACT1, SPMIP7, MYL10, CMKLR1, AVPR1B, GBP4, SPEGNB, EXOC1L, RHEX, H3C14, GLYATL1B, CLEC20A, H2BW2, GSTT4,
TAFA3, TBXT, OTOF, ARMCX5-GPRASP2, FAM228A, OSTN, MYH13, BHLHA9, TLR6, SCRT2, CBLN3, CD48, TEX101, CCIN, RAB44, OR4N2, P2RY6, SLAMF1, RASAL3, SDR16C5, HNF1A, SOAT2, PLEK2, FAM131C, SAMD11,
C7, RBM46, GTSF1, S100P, EXOC3L1, NRN1, ERICH6B, COL6A1, KLK3, LCT, NXNL1, CT55, CTXN2, GAGE10, LY96, TH, ZNF132, AMN, SPHKAP, CRHBP, HIGD2B, RNASE11, HTR2A, ERMN, KLK11,
RAB40AL, EBLN1, WFDC1, GOLGA6A, MKRN3, CDHR5, HMGCS2, CLRN2, TRADD, C11orf96, SPINK9, SPATA3, CPA3, LMOD3, S100A14, GRK1, KCNN4, UBQLNL, EFCAB3, PLA2G4D, PRSS56, PRSS2, EOMES, GRAPL, LRRC31,
ZPBP, ALLC, LYZL1, ADCY4, SLC36A2, TAS2R46, IL37, LY6G6C, CSTA, MMP12, MMP13, SERPINC1, CEACAM20, LAMB3, LAMP3, DDX4, AZIN2, DBX2, NKX6-1, EPO, PSORS1C1, FOSB, FADS6, HMGB4, CHIC1,
GFY, SERPINB2, GPR150, RERGL, KCNJ18, TSPAN19, E2F6, CD200R1, RAMP3, POTEJ, NCOA3, FCER1G, TMEM9, PTMA, USP1, NBEAL2, ASB2, UQCRB, AAK1, BEST4, PUS3, NDUFS5, SLC37A2, NAPRT, SUGP1,
UROD, CD4, SPHK1, AMDHD1, FAM219A, RBL2, EXOSC3, FANCG, PWWP2A, OR2A7, MYCT1, DCST2, ACOT1, SOX7, CEND1, TAMALIN, GSDMA, GLIPR1, HCK, AKAP14, ZSCAN1, FBXO7, ABCB7, ZNF12, DCUN1D1,
RNF214, TTYH3, MYCBPAP, ATP1B3, CERS2, SFR1, RAB20, ADA2, TOM1L2, APELA, SNX22, PSMB4, NDST3, RBCK1, GRID1, UCK2, CHD1L, METTL25B, FBXO34, DSCAM, ARLN, PTPN21, GINS3, LONP2, TCF7,
COL21A1, IQUB, IFT172, TMEM243

Decreased expression (114):
HPCAL4, ENPP3, GSG1, MRO, ZNF34, C20orf203, ZNF391, PM20D1, ART4, EMILIN3, EFNA4, NPY, ST8SIA4, STX11, MEIOB, TNMD, POU5F2, TTLL13, A1CF, CARD6, EQTN, WNT9B, NOXO1, HES4, CD300A,
DNAJC5G, ZNF99, PLCXD3, CRYGN, LYNX1, IFI16, SLC52A1, KLHL41, KCNK7, LCN2, CXCR4, OR4D1, SCML4, CPO, SYNPO, KCNF1, ITGAM, TBXA2R, GSTT2B, PTS, GLE1, VIPR1, MSTO1, TM9SF1, NBPF20,
ARPIN, NCR3LG1, PAPSS2, MEGF6, C4orf33, ST6GALNAC6, ADAMTS13, FAM13C, TOX, IFT25, HSD3B7, ZNF225, ZDHHC14, MCF2L2, MPC1, TMED3, ZNF154, CFD, FGFR4, LY75, SLC25A21, SHC2, NR1D2, NOB1, AVL9,
UVRAG, KRT10, CNOT1, METTL8, METTL27, MTNR1A, GABRE, TMC4, ZNF75A, PKD1, PTK2, SNRNP200, RBM38, CNGA1, PNMA3, KCNH5, TPRKB, PMEPA1, HIPK4, RASA2, ZC3H11A, C1QTNF1, CISH, SPAG6, CRACD,
NCR1, RAPGEF4, THRA, SP2, NR3C1, DCK, BTBD1, TLE5, MYSM1, PHEX, SLC12A1, MERTK, CRELD2, FUT2
